Edoxaban (tosylate monohydrate)_AN3 CA
Homo sapiens, Harmonizome dataset Tahoe Therapeutics Tahoe 100M Perturbation Atlas

Edoxaban (tosylate monohydrate) perturbation in AN3 CA cell line (Tahoe Therapeutics)

Set type: drug perturbation
Association: gene-drug perturbation associations by differential expression of gene following drug perturbation
Measurement: gene expression by RNA-seq

Increased expression (100):
- MEST (mesoderm specific transcript)
- PRELID2 (PRELI domain containing 2)
- GSE1 (Gse1 coiled-coil protein)
- RPL3 (ribosomal protein L3)
- MED13L (mediator complex subunit 13L)
- BTBD3 (BTB domain containing 3)
- GBE1 (1,4-alpha-glucan branching enzyme 1)
- THSD4 (thrombospondin type 1 domain containing 4)
- VEGFA (vascular endothelial growth factor A)
- NFIB (nuclear factor I B)
- SMYD3 (SET and MYND domain containing 3)
- ZEB1 (zinc finger E-box binding homeobox 1)
- CAMTA1 (calmodulin binding transcription activator 1)
- H1-4 (H1.4 linker histone, cluster member)
- FNIP1 (folliculin interacting protein 1)
- HSP90AB1 (heat shock protein 90 alpha family class B member 1)
- TOP2A (DNA topoisomerase II alpha)
- PICALM (phosphatidylinositol binding clathrin assembly protein)
- PTBP2 (polypyrimidine tract binding protein 2)
- CENPF (centromere protein F)
- MEOX2 (mesenchyme homeobox 2)
- GPC6 (glypican 6)
- PDGFC (platelet derived growth factor C)
- HNRNPA1 (heterogeneous nuclear ribonucleoprotein A1)
- PNISR (PNN interacting serine and arginine rich protein)
- SBF2 (SET binding factor 2)
- VPS41 (VPS41 subunit of HOPS complex)
- ANKRD12 (ankyrin repeat domain 12)
- PCCA (propionyl-CoA carboxylase subunit alpha)
- TNIP1 (TNFAIP3 interacting protein 1)
- RAB6A (RAB6A, member RAS oncogene family)
- MYH9 (myosin heavy chain 9)
- ZNF292 (zinc finger protein 292)
- SPPL3 (signal peptide peptidase like 3)
- AKAP9 (A-kinase anchoring protein 9)
- ZNF608 (zinc finger protein 608)
- SMC1A (structural maintenance of chromosomes 1A)
- EGLN1 (egl-9 family hypoxia inducible factor 1)
- PRKDC (protein kinase, DNA-activated, catalytic subunit)
- LINGO2 (leucine rich repeat and Ig domain containing 2)
- KDM6A (lysine demethylase 6A)
- RAD21 (RAD21 cohesin complex component)
- TNKS2 (tankyrase 2)
- ARHGAP12 (Rho GTPase activating protein 12)
- ECT2 (epithelial cell transforming 2)
- PABPC1 (poly(A) binding protein cytoplasmic 1)
- BNIP3 (BCL2 interacting protein 3)
- LCOR (ligand dependent nuclear receptor corepressor)
- RAD23B (RAD23 nucleotide excision repair protein B)
- MYEF2 (myelin expression factor 2)
- POLR2B (RNA polymerase II subunit B)
- PCM1 (pericentriolar material 1)
- MACF1 (microtubule actin crosslinking factor 1)
- PPFIBP1 (PPFIB scaffold protein 1)
- GIGYF2 (GRB10 interacting GYF protein 2)
- TMSB4X (thymosin beta 4 X-linked)
- CNOT4 (CCR4-NOT transcription complex subunit 4)
- SFPQ (splicing factor proline and glutamine rich)
- NKTR (natural killer cell triggering receptor)
- SECISBP2L (SECIS binding protein 2 like)
- NCOR2 (nuclear receptor corepressor 2)
- KMT2C (lysine methyltransferase 2C)
- RSRC1 (arginine and serine rich coiled-coil 1)
- PTMA (prothymosin alpha)
- UST (uronyl 2-sulfotransferase)
- TPI1 (triosephosphate isomerase 1)
- DNAJC5 (DnaJ heat shock protein family (Hsp40) member C5)
- SPTBN1 (spectrin beta, non-erythrocytic 1)
- FAM168A (family with sequence similarity 168 member A)
- CKAP5 (cytoskeleton associated protein 5)
- HNRNPH3 (heterogeneous nuclear ribonucleoprotein H3)
- YEATS2 (YEATS domain containing 2)
- MIER1 (MIER1 transcriptional regulator)
- HOXA3 (homeobox A3)
- NUMA1 (nuclear mitotic apparatus protein 1)
- MIS18BP1 (MIS18 binding protein 1)
- ZNF516 (zinc finger protein 516)
- PSMD11 (proteasome 26S subunit, non-ATPase 11)
- PLEKHB2 (pleckstrin homology domain containing B2)
- SMAD4 (SMAD family member 4)
- FBXL5 (F-box and leucine rich repeat protein 5)
- RANBP2 (RAN binding protein 2)
- ITGAV (integrin subunit alpha V)
- RPS19 (ribosomal protein S19)
- SEPTIN7 (septin 7)
- FAR1 (fatty acyl-CoA reductase 1)
- SPTAN1 (spectrin alpha, non-erythrocytic 1)
- HNRNPA3 (heterogeneous nuclear ribonucleoprotein A3)
- ADAM10 (ADAM metallopeptidase domain 10)
- WDPCP (WD repeat containing planar cell polarity effector)
- KDM1A (lysine demethylase 1A)
- KTN1 (kinectin 1)
- BBX (BBX high mobility group box domain containing)
- CEP250 (centrosomal protein 250)
- LRP12 (LDL receptor related protein 12)
- OGA (O-GlcNAcase)
- MYH10 (myosin heavy chain 10)
- ADAM9 (ADAM metallopeptidase domain 9)
- CDC73 (cell division cycle 73)
- CDK19 (cyclin dependent kinase 19)

Decreased expression (100):
- VIM (vimentin)
- GAPDH (glyceraldehyde-3-phosphate dehydrogenase)
- HSPA5 (heat shock protein family A (Hsp70) member 5)
- PEG10 (paternally expressed 10)
- SOX4 (SRY-box transcription factor 4)
- LDHA (lactate dehydrogenase A)
- RPLP1 (ribosomal protein lateral stalk subunit P1)
- AFF4 (ALF transcription elongation factor 4)
- IER3 (immediate early response 3)
- FGFR1 (fibroblast growth factor receptor 1)
- TRIO (trio Rho guanine nucleotide exchange factor)
- MAP1B (microtubule associated protein 1B)
- HSP90AA1 (heat shock protein 90 alpha family class A member 1)
- CANX (calnexin)
- HMGA2 (high mobility group AT-hook 2)
- LOC112694756 (uncharaterized LOC112694756)
- TULP4 (TUB like protein 4)
- FTL (ferritin light chain)
- SCD (stearoyl-CoA desaturase)
- MT2A (metallothionein 2A)
- FBXO11 (F-box protein 11)
- MTDH (metadherin)
- MGP (matrix Gla protein)
- APBB2 (amyloid beta precursor protein binding family B member 2)
- ARIH1 (ariadne RBR E3 ubiquitin protein ligase 1)
- KDM5B (lysine demethylase 5B)
- RPS8 (ribosomal protein S8)
- TPT1 (tumor protein, translationally-controlled 1)
- TMEM41B (transmembrane protein 41B)
- HSP90B1 (heat shock protein 90 beta family member 1)
- SEPTIN11 (septin 11)
- NIPBL (NIPBL cohesin loading factor)
- UBE3C (ubiquitin protein ligase E3C)
- ANKHD1 (ankyrin repeat and KH domain containing 1)
- PDE4D (phosphodiesterase 4D)
- HMGA1 (high mobility group AT-hook 1)
- TBCA (tubulin folding cofactor A)
- DLG1 (discs large MAGUK scaffold protein 1)
- FBXL7 (F-box and leucine rich repeat protein 7)
- RSU1 (Ras suppressor protein 1)
- VPS13B (vacuolar protein sorting 13 homolog B)
- RANBP17 (RAN binding protein 17)
- VDAC1 (voltage dependent anion channel 1)
- KAZN (kazrin, periplakin interacting protein)
- TTC3 (tetratricopeptide repeat domain 3)
- MTHFD1L (methylenetetrahydrofolate dehydrogenase (NADP+ dependent) 1 like)
- IARS1 (isoleucyl-tRNA synthetase 1)
- YWHAE (tyrosine 3-monooxygenase/tryptophan 5-monooxygenase activation protein epsilon)
- NOP58 (NOP58 ribonucleoprotein)
- TCF12 (transcription factor 12)
- FNDC3B (fibronectin type III domain containing 3B)
- HSPB1 (heat shock protein family B (small) member 1)
- SOS1 (SOS Ras/Rac guanine nucleotide exchange factor 1)
- PIBF1 (progesterone immunomodulatory binding factor 1)
- ACTG1 (actin gamma 1)
- KPNB1 (karyopherin subunit beta 1)
- FUS (FUS DNA/RNA binding protein)
- FTH1 (ferritin heavy chain 1)
- TPK1 (thiamin pyrophosphokinase 1)
- GTF2IRD1 (GTF2I repeat domain containing 1)
- KIF5B (kinesin family member 5B)
- RPS24 (ribosomal protein S24)
- RPL30 (ribosomal protein L30)
- LATS2 (large tumor suppressor kinase 2)
- SKAP2 (src kinase associated phosphoprotein 2)
- NAP1L4 (nucleosome assembly protein 1 like 4)
- HDLBP (high density lipoprotein binding protein)
- TBL1X (transducin beta like 1 X-linked)
- JMJD1C (jumonji domain containing 1C)
- PPP2CA (protein phosphatase 2 catalytic subunit alpha)
- E2F3 (E2F transcription factor 3)
- ZC3HAV1 (zinc finger CCCH-type containing, antiviral 1)
- STXBP5 (syntaxin binding protein 5)
- UBE2D3 (ubiquitin conjugating enzyme E2 D3)
- RPS16 (ribosomal protein S16)
- LOC102724023 (glutamine amidotransferase class 1 domain containing 3B)
- RPL38 (ribosomal protein L38)
- AP3B1 (adaptor related protein complex 3 subunit beta 1)
- RABGEF1 (RAB guanine nucleotide exchange factor 1)
- RPLP0 (ribosomal protein lateral stalk subunit P0)
- RPL8 (ribosomal protein L8)
- RPL35A (ribosomal protein L35a)
- CCNI (cyclin I)
- HNRNPK (heterogeneous nuclear ribonucleoprotein K)
- NAP1L1 (nucleosome assembly protein 1 like 1)
- HSPD1 (heat shock protein family D (Hsp60) member 1)
- IFRD1 (interferon related developmental regulator 1)
- EGR1 (early growth response 1)
- AFG2A (AAA ATPase AFG2A)
- GOLM2 (golgi membrane protein 2)
- CDC37 (cell division cycle 37, HSP90 cochaperone)
- GMDS (GDP-mannose 4,6-dehydratase)
- RPS20 (ribosomal protein S20)
- ARL6IP1 (ARL6 interacting reticulophagy regulator 1)
- ANO6 (anoctamin 6)
- FBXW7 (F-box and WD repeat domain containing 7)
- ARB2A (ARB2 cotranscriptional regulator A)
- CBFB (core-binding factor subunit beta)
- EIF3A (eukaryotic translation initiation factor 3 subunit A)
- RAB7A (RAB7A, member RAS oncogene family)
